GSK3B knockdown 96h HT29
Homo sapiens, Enrichr library L1000 Kinase and GPCR Perturbations

Set type: genes differentially expressed after knockdown, knockout, mutation or overexpression of the named gene
Resource: https://clue.io/

Up-regulated or higher (300):
ABCC5, ABCG4, ACADVL, ACAP2, ACRV1, ACSL6, ACTR1A, ADPRM, AHDC1, AHI1, AIP, AKAP3, AKR1C2, ALX3, APBA1, APBA3, AQP2, ARHGEF12, ARL4D, ASF1A, ASIC3, ATG4B, AZGP1P1, B2M, BACE2,
BAIAP2L2, BBS9, BORCS8, BRF2, BTN2A3P, C2CD2, CACFD1, CACNA1B, CAMKMT, CARF, CASR, CASS4, CCDC30, CCDC40, CCDC69, CCDC88C, CCDC92, CCT7, CD28, CDC37L1, CFL1, CHAT, CLCN5, CLCN6, CLUL1,
CNNM1, COL4A3, COX6A1, CRYGC, CSH2, CSHL1, CTNNA3, CTSL, CUZD1, CXCL2, CYP2C18, CYP2C9, DAPP1, DGCR5, DHRS7, DISC1, DNAAF8, DNAJC11, DPH2, DRICH1, DTNB, DUS2, DYRK1A, E2F2, EDEM2,
EFCAB6, EIF4EBP1, ELK1, ELN, ELOA, EPHA3, ERBB3, ERC1, ETV3, FAM224A, FKBP14, FLJ20712, FLT4, FOXH1, FRAS1, FSTL4, GALK2, GAPDH, GCGR, GCM1, GJD2, GLMN, GML, GNL2, GNPDA1,
GOLGA2P5, GPER1, GPR135, GPT, GREB1, GRM6, GSN-AS1, H2AC4, H3-4, H4C4, HDAC11, HDLBP, HECA, HECTD3, HLA-G, HOXD10, HTR1A, HTR1E, HUWE1, IBTK, IGHG1, IGHMBP2, IHH, INHBA, INPP5A,
INTS7, IRF5, ITCH, ITGA9, ITPA, JAM3, KCND1, KCNJ4, KDM5A, KEAP1, KIF5A, KIR2DL2, KLHL11, KLHL22, KLHL29, KRABD4, LDHAL6B, LENEP, LGALS13, LGI2, LIM2, LMX1B, LOC100131532, LPAL2, LRCH4,
LTBP4, LUZP4, LZTS3, MAL, MAP1A, MAP2K3, MAP2K5, MARK3, MAS1, MBD1, MCOLN1, MCPH1, MCTP2, MKRN2, MORC3, MRPS18C, MSH3, MTMR8, MUC1, MUC13, MYO1C, NCALD, NF1, NFS1, NMT1,
NOX3, NPHS1, NTRK2, NTRK3, ODF1, OLAH, OR7C2, PABPC1, PABPN1, PACRG, PAPPA2, PCNX2, PDE6A, PDE7B, PFKFB2, PIGR, PIN4, PLEKHA2, PLPBP, PMS2P4, POLR2K, POM121L9P, POU6F1, PPIL6, PPP1R7,
PPP2R5B, PRAF2, PRAMEF11, PRY, PSMC4, PTCH2, PTPN21, QRSL1, RALA, RALBP1, RANBP10, RANBP17, RAP1GAP, RAPSN, RBMXL2, RCAN3, RDH8, RECQL5, RFX2, RGS2, RNF8, RPL17, RPL34, RPL7, RPLP1,
RPRD1A, RPS15, RPS27, RPS4X, RRAGB, RTF2, RUNDC3A, SCN10A, SDC1, SEC24D, SEC31A, SEC61A2, SERP1, SHH, SIN3B, SIRPB1, SLC25A14, SLC5A12, SLC6A13, SLC6A2, SLCO5A1, SMOX, SND1-IT1, SPAG4, SPEF1,
SPG21, SPIDR, SPMAP2, STAM2, TAPT1, TBX2, TCP11, TCTN1, TDRD1, TDRKH, TFEB, TMEM238L, TMPRSS15, TNP1, TRAPPC9, TREX2, TRIM2, TRIP11, TRPC5, TSNAXIP1, TSPAN2, TSPY1, TTC23, TUBGCP2, TULP1,
TXNL1, UBE2H, UBE2L3, UBQLN3, VEZT, VGLL4, VPS26C, VSTM4, WDR4, WDR59, XBP1, XPNPEP1, YIPF2, YJU2, YJU2B, ZBTB35, ZCWPW1, ZIM2, ZNF280B, ZNF391, ZNF471, ZNF507, ZNF614, ZNF821, ZXDB

Down-regulated or lower (300):
CDC6, ECE1, ADRA1A, RRH, MAP7D3, INSL6, NDUFAF5, SIGLEC8, PREX2, PIK3R4, CHD9, ZNF556, PPP2R5A, SRPRA, GALR1, PAFAH1B1, MTA1, SIX5, GTPBP8, MPIG6B, CHRNA6, QRICH1, AKAP5, PAX3, PSMD5,
FOSL1, PBOV1, TGM4, GDAP2, ENTPD2, ZIC4, SH3BP2, HEXA-AS1, MCCC1, FIRRM, NSD2, DUX4L8, LOC100130331, ADAMTS7, CCND3, PDX1, RBM12B-AS1, GINS3, L3MBTL1, NENF, EMC9, RPL23A, CARM1, CMA1, TAL1,
CD248, RFXAP, DDX27, GYPE, MYO5A, UMPS, RBM12, KRTAP2-4, ROBO4, KRT37, RPIA, KRT35, NYX, PCLO, LTC4S, POGZ, NXPH4, SLCO2B1, CASQ1, C13ORF41, TSR1, NHERF4, EIF5, EPHB4, SRD5A2,
ZNF613, CYP2A13, COMMD4, VDAC1, ILF3, SCLY, PPP1R2C, NPPA, RNF121, ADAM18, TPK1, GPR31, BIRC5, TRMT9B, NAALADL1, RFC2, ZNF639, MASP1, DDX3X, MS4A2, GPR75, HS3ST3B1, TONSL, TOP3A, CCDC71,
CLSTN1, RPL32, CIC, NRP2, ELF3, RPS29, DSCC1, KRT8, GNGT1, CLCN4, PFDN4, TSR3, BAZ1B, DKFZP434A062, VPS37A, B4GALT1, BRWD1, HSPA9, PSME2, CSNK1G1, KIF2A, CHST10, PRKAR1B, GABRG3, CDC20,
EXOG, DNAH2, BPNT1, OTOF, GABRA3, KRT81, NECTIN1, STK32B, DDO, NPAP1, JPT2, IL1RAPL1, LCOR, RPL9, SPTLC3, SLC25A13, HYDIN, KRTAP4-7, PYGO1, REEP5, NRDE2, CSRP1, PTGDR, TRAIP, CENPO,
ADARB2, FAM182A, C3orf36, TRIM48, SAFB, JAK3, ASMT, IQCH, CDC45, LOC100506162, TEF, POLR1G, GPR68, DHFR, YEATS4, CYB561, MIF, PPY2P, HTR3A, APPBP2, H2AC15, MTERF1, RRP1B, ATP6V0D1, LOC400084,
CLSPN, USP49, CHRNB3, CENPN, KRT83, AGAP2, CDC42, RASGRP2, H3C7, ZNF41, H1-10, SLC24A1, CHRNA10, NPAS1, ASTE1, RAD21L1, THPO, GNL3LP1, RBL1, POU2F3, CSTPP1, RPS23, CEBPZ, UBTF, H2AX,
HIF3A, BMP2K, CCDC134, UNC93A, PRRC2A, AMOT, RB1, CCDC82, NOP14-AS1, NUP85, SPTA1, NPVF, CPA4, RASGRF1, LINC02249, CDKN2D, POU6F2, ITGA2B, SPAM1, SEMG2, RPL27, SETD4, JPH2, CEACAM21, RIF1,
ADAM17, CDH18, DCT, GJC2, BTG4, FANCA, IRGC, EXO1, DLG4, PF4V1, NUP50, TCL6, GGA2, POMT2, KIAA0087, RBM4, PVT1, BORCS6, PRO2012, CCDC85B, C14ORF56, SF3B1, GPR45, TBKBP1, RIN1,
RGSL1, EFHD2, DUS4L, KRTAP1-3, LOC100129648, CDC25C, ADRA1D, HLA-DOA, POLR2A, SRD5A3, P4HA2, LATS1, KIR2DS1, COQ10B, ZCCHC4, GIPR, GOLT1B, STARD3, SNTB2, GPR32, NBR2, THRAP3, TPP2, TRIM28, GEMIN4,
LETM1, CNGB1, CDC23, PCNA, NLGN3, UBE3C, MYL10, CUL5, GRK4, GNAS, LTB4R2, ATXN2L, DOCK5, BLVRA, RPL39, WNT1, SLC75A1, CA5A, TEX13A, TTC12, TPT1, WDR33, CYP1A2, RCE1, PBX2
